# Cyclophosphamide-25 mg/kg in Water-Rat-Heart-5d

Organism: Rattus norvegicus
Source: Enrichr library DrugMatrix
Set type: genes differentially expressed in rat or human cells and tissues after a compound
Resource: https://ntp.niehs.nih.gov/drugmatrix/

Up-regulated or higher (293):
Hip1, Psmd6, Selenop, Ccdc80, Psma6, Serping1, Lcn2, S100a4, Psma4, Dapk1, Ltbp4, Pklr, Tpm4, Calm2, Reg3g, Eln, Myh11, Atp5mc3, Hmgb2, Fth1, Ldhal1, Sparc, Pacc1, Arhgap44, Bsg,
Nid2, Capn15, Mybpc3, Fabp2, Mdh2, Hmgn1, Tnfsf12, Snx33, Eef1b2, Dnajc15, Cxcl9, Nme2, C1qc, Ccna2, Stat3, Col6a1, Psmc4, Lrp1, Tnni3, Jtb, Capg, Pgk1, Sec31a, Gars1, Selenof,
LOC100125365, Clu, Kcnt1, Carhsp1, Ppp2ca, Pdia3, Ehd2, Dnajc9, Mmp2, Pcna, Perp, Popdc2, Fads3, Smad5, Cxcl11, Ephx1, RGD1561181, Cdkn2c, Pkig, Asxl1, Eif4a1, Ak3, Mgat3, Fam76a, Dctpp1,
Mrps24, Epcam, Tceal9, Ppfibp1, Gfm1, Cidea, Gstp1, Tmem256, Amfr, Ppp4r3a, Eif2s2, Ciao2b, Adam15, Cav1, Srsf5, Cdh17, Dusp11, Dsp, Med1, Id3, Cxxc5, Pdk1, Dek, Phlda3, Mlip,
Araf, Atp5mc1, Lig1, Pcolce, Rrm1, Tff3, Stard7, Glod5, Gsta2, Cox6a2, Idh3g, Clns1a, Hipk2, Copa, Ran, Sorbs1, Rbbp6, Lage3, RGD1563521, Tns1, Pdk4, Penk, Vamp5, Fhl1, Gclm,
Baiap2, Ddx24, Hrg, Pan3, Obscn, Fabp1, Dusp2, Trim72, Acaa2, Hdac1, Cox18, Anxa1, Prxl2b, Pde4dip, Mki67, Vim, Ndufb5, Clic2, Rpl32, Fen1, Lhfpl6, Hipk1, Lyve1, Lgals3, Pecr,
Ibsp, Rps6, Flna, Myh9, Fam111a, Sert1, Pts, Ap1s2, Tagln2, Gadd45a, Lrrfip1, Hspa4, Id1, Fzd5, Msrb1, Rpl10a, Srrm2, Sptbn1, Mgmt, Rps10, Mylk3, Decr1, Cd63, Kank1, Nploc4,
Ctla2a, Spon1, Atp6v1f, Uqcrc2, Pnpla2, Ldb3, Mgp, Spc24, Tgm2, Tubb4b, Glul, Tagln, Pcmtd2, Brd2, Tln1, St3gal5, Bhlhe41, Akr1a1, Csrp1, Tmpo, Prdx1, Trappc2, Bach1, G0s2, Sypl1,
C1qb, Tubb5, Psme1, Kcna2, Inhbe, Kmt2b, Cdkn1a, Apln, Gdf15, Ubqln4, Nipsnap1, Kdelr1, Psmb7, Ube2j2, Racgap1, Napa, Dlc1, Csrp3, Fkbp5, Nlgn2, Serpini2, Apoa1, Papss1, Swi5, Tcf4,
Usp1, Clta, Map1a, Sars1, Scn4a, Nnt, Rps3a, Arhgap11a, Rock2, Inpp5a, Pmp22, Tcea3, Acta2, Faap24, Ifngr1, Rhoc, Tacr1, Cr1l, Hnrnpf, Sdcbp, Klf4, Emc3, Col4a1, Eml2, Rps17,
Rbis, Ppp1cc, Prap1, Adora3, Son, Acadl, Chst10, Kifc1, Arl2bp, Zeb1, Pola2, Dhrs11, Ccng1, Asic3, Rps19, Hdac7, Psmc2, Banf1, C1qbp, Stmn1, Ivns1abp, Prdx2, Anpep, Slc25a30, Ldha,
Gdi2, Rpl12, Gpx3, Folr1, Hectd1, Tuba1b, Gpihbp1, Rad23b, Col2a1, Tcf19, Atad2, Rps15, Trim28, Prc1, Cenpt, Col6a3, Uba2, Tmed9

Down-regulated or lower (307):
Abra, Acadm, Acadvl, Acat1, Acsl1, Acta1, Adamts1, Agl, Aifm1, Akap1, Akt1, Akt2, Alas1, Alas2, Aldh3a2, Alkbh3, Anapc5, Arf4, Arhgap18, Arhgap21, Atf3, Atp1b1, Atp5f1a, Atp5f1c, Atp5f1d,
Atp5mc2, Atp5mf, Atp5pb, Atp5po, Babam1, Bckdhb, Bckdk, Bmal1, Bpgm, Btbd1, Btg2, Bzw2, C1h19orf81, Calm3, Casq2, Cavin1, Cavin2, Cavin3, Ccdc141, Ccdc47, Ccl5, Ccn2, Ccni, Cd1d1, Cd74,
Cdc5l, Cdh13, Cdv3l1, Cfl1, Ciapin1, Cisd1, Cisd3, Cited4, Ckap5, Ckm, Clpx, Coa5, Cops9, Coq10a, Coq3, Coq7, Cox14, Cox5a, Cox7a2l, Cox8b, Crat, Cryab, Cs, Ctnnal1, Ctsd,
Cuta, Cyb5b, Cycs, Dab2ip, Ddit4l, Depp1, Dlat, Dnaaf9, Dnajb6, Dnpep, Doc2g, Dock9, Dus1l, Dusp7, Dync1li2, Dyrk2, Ednra, Eef1g, Egln1, Ehd1, Emc10, Fahd2a, Fbxw5, Fh, Fhl2,
Fos, Gask1b, Gja1, Gmpr, Gnb1, Grn, Guk1, Hacd1, Hadh, Hadhb, Hcfc1r1, Hhatl, Hmga2, Hnrnpk, Hnrnpm, Hopx, Hspa5, Hspa8, Hspb3, Hspb6, Hspb8, Htra3, Igfbp5, Immt, Iqsec2,
Irf7, Itm2c, Ivd, Jam2, Jup, Kcnk3, Klc1, Klc4, Klhl7, Lamp1, Lmcd1, Lmod2, LOC100910973, LOC120101643, LOC120102456, LOC685548, LOC690109, Lrpprc, Lrrc4b, Lyz2, Macrod1, Map4k3, Mapk6, Mavs, Mcrip2,
Mfn1, Mfn2, Mims1, Mmp14, Mmp15, Mpc1, Mrfap1, Mrpl15, Mrpl18, Mrpl28, Mrpl45, Mrps25, Mrps30, Mrps5, Mrps7, Mrps9, Msmo1, Mtch2, Mtx2, Mxd4, Myadm, Myl3, Nap1l4, Ndufa10l1, Ndufa5,
Ndufb10, Ndufb7, Ndufb8, Ndufs2, Ndufs7, Ndufv2, Nexn, Nrep, Ntmt1, Osbpl9, Pacsin2, Park7, Pcsk6, Pdk2, Pdlim3, Pfdn5, Pgam1, Phb2, Phlda1, Pitpnb, Plcg1, Plec, Plekhb2, Pmm2, Pmpca,
Pnrc1, Polr2f, Ppa1, Ppp1r14c, Ppp1r3c, Ppp2cb, Prkar1a, Prph, Psma2, Psmd4, Rack1, Rangrf, Rbpms, Rbpms2, Rcan2, Rd3l, Retsat, Rhot1, Rnf10, Rnpep, Rpl23, Rpl29, Rpl35a, Rpl6, Rps11,
Rps8, Rrad, Rsad2, RT1-Da, RT1-DMb, Rtl8a, Rxrg, Samm50, Scn7a, Sdhb, Sdhd, Serf2, Sgcb, Sh3bgr, Slc16a1, Slc25a3, Slc25a4, Slc2a4, Slc35f5, Sln, Smap2, Smim3, Smpd1, Snw1, Sparcl1,
Spcs3, Spink8, St3gal6, Sts, Suclg1, Sugp2, Dst, Tcp1, Tfam, Tfrc, Thoc5, Tigar, Timm10, Timm17a, Timm21, Timm44, Tjp1, Tle5, Tmcc2, Tmem11, Tmem126a, Tmem134, Tmem14c, Tmem204, Tmem38a,
Tmem50a, Tmem50b, Tmem65, Tob2, Tpm1, Tppp3, Tprg1l, Tpt1, Trap1, Trim35, Trim63, Tspan3, Ttn, Txnip, Ube2b, Ube2f, Ubqln1, Ucp2, Uqcrh, Usp18, Usp28, Vdac2, Vdac3, Vegfa, Vegfb,
Vps4a, Wdr1, Wdr83os, Wsb2, Xirp1, Zfp330, Zfp36l1
